Organism: Homo sapiens
Source: Enrichr library L1000 Kinase and GPCR Perturbations
Set type: genes differentially expressed after knockdown, knockout, mutation or overexpression of the named gene
Resource: https://clue.io/

Up-regulated or higher (300):
IFNW1, CSGALNACT2, SOS2, EFNA5, SSUH2, SMARCA1, IFT122, HOXD11, MCF2, TUBB7P, MAFK, HOXA5, GHRHR, DECR2, TRPM1, SIX2, CFAP46, ZNF440, C1QL1, DDO, AVPR2, CDX2, VIL1, ABCD1, CDHR5,
H2BC7, BPI, AGFG1, H3C8, LIN37, SMIM2, TOP6BL, NEUROD2, CRHR2, CBLB, SNHG3, TMEM161A, ARHGEF12, TRPC1, HS1BP3, BRF2, ARHGAP44, MYO7B, RYK, LIAS, LAMA1, INTS1, CLEC2B, MGC13053, JUN,
FAM204A, CD93, EDA, BCAS4, LOC100130331, ZFP30, USP49, UBXN4, MCM3AP, TMSB10, SIGLEC7, KSR1, KAT2B, ERGIC3, ZNF208, OR2F2, EPB41L4A-DT, ALOX12P2, DHX16, KIAA0087, CEP41, TRAPPC9, HDAC7, ATP6V1C1, HAT1,
BOK, CYRIA, H4C5, GH1, NDST1, DRD2, TAOK2, SLC8A1, CYP46A1, CEACAM4, BLCAP, ZNF821, GABARAPL3, FSCN2, CELF3, TM4SF5, PTGIR, ALPK1, MBTD1, MC2R, YIPF4, NDUFA2, CANT1, TEX12, RFX1,
IFNA17, CAMK2G, P2RX6, MICAL2, ARHGEF15, MTCL2, H4C7, UCP1, P2RY4, PPY2P, GJA5, FOXC2, PRDM1, TXNIP, CDIP1, MAD1L1, HEXA, TOX4, RAC1, PRKCE, ZNF768, GPR75, ZNF646, CYP2A7, BBX,
ZNF613, GLI2, DGCR2, TRPV5, NEK11, SSBP2, OBSCN, CBX8, ACSBG1, DDX27, ELSPBP1, ZMAT5, SESN1, TMPRSS6, CLDN9, SOCS2, HRH4, NFE2, GARNL3, SLC2A4, KCNH6, MIA2, LILRA5, RFX3, SCN8A,
ZNF816, BET1, FRMPD4, KIF5A, STX2, SLC30A4, MC5R, MUC3A, KRT36, FMO5, TP53I11, MRE11, NUDCD3, HCG9, ZC3H7B, ZFP36, SHC1, TBX6, ZNF639, DDX23, PDCD5, KBTBD2, DRD1, NEU3, NDUFAF5,
MATR3, H2AC8, ODR4, NIPBL, HTR4, SLC24A2, OR11A1, ANXA2P3, SOCS7, SLC1A7, PPP1R37, GJB1, OMP, CYP2U1, APBB1, ETFB, MKRN3, ESRRB, GUCY1A2, AICDA, NPHP1, LRP2BP, TRAPPC6A, MTSS2, IL36A,
CORO1A, COL8A1, H4C6, CEACAM3, BAIAP3, H3-4, LOC220077, CHAC1, NUDT7, KIAA1661, PAX4, CASP10, SS18L1, ABL1, SERINC3, MYO1F, PROC, SCRN1, SPATA1, VDR, DNMT3A, ADGRG3, MAGEB4, ZNF132, ST8SIA3,
RASGRF1, B3GALT1, SMG7-AS1, GPR176, DIAPH2-AS1, OR10H2, DNAI4, NFATC3, TAF1B, SCIN, MAP2K7, INHBE, ZBTB7A, PRKN, TIMP2, EPM2A, KRT12, MAGEC3, KIR2DS3, WRNIP1, ZNF771, IST1, RAPGEF4, MUC2, HRK,
KIF25, H2BC17, H2AC4, KLK13, OR3A3, URGCP, KNOP1, NPY4R, CYRIB, SPAM1, MTNR1A, DRD5, ZNF280B, HR44, PGLYRP1, COQ8B, EIF3A, SLC9A3, FAM224A, RACK1, SLIT1, E2F4, MED25, EYA3, ELOA2,
DDR1-DT, BCKDK, AMBP, ILF3, GRIN2B, OR3A1, CRYBA1, ALX3, HOXA4, AFDN, FPR3, MAPKAPK5, H2BC14, AMH, CXCL2, DYNC1I2, GRM3, RIPK4, ASMTL-AS1, ULK2, SAMD4B, MTMR10, OR1G1, MAPK7, NKX2-5

Down-regulated or lower (300):
SRRM1, PCNA, BECN1, CDH18, ATG3, CHST3, PIN1, SPAG7, SYT2, OPA3, ASCL1, NUMA1, FXN, PPP2R5D, HYAL3, WNT8B, HSPA4L, SZT2, DDX39A, DMAC2L, GAA, PTPA, KCNQ3, CYP20A1, ISCA1,
MEN1, SLC39A14, MEOX2, RBMXL2, SLC13A2, NR6A1, EMC1, CAPN6, KRT84, NCSTN, PRRG2, PLEKHA8P1, NRDC, KDM5B, YJU2B, ATG4B, THRA, NACA, CDT1, EXOSC2, LPAL2, PAK4, GDAP2, MCOLN3, PIK3C3,
EIF2B1, BAZ2B, CASC3, HS3ST1, IRGC, BRCA1, CSN3, MOS, PTPN6, ANXA3, ARRB1, GLG1, URB2, TSC1, C2orf42, FBXO41, MUS81, NECTIN1, LYN, HEATR1, LUC7L2, VANGL1, SLC19A1, ITGB5, MYOD1,
CDK4, KRT10, CEP43, GABRA6, EIF4B, WASF3, NCAPG2, RPP40, TCEAL1, RPP30, ZAP70, CNOT1, RABL3, FASTK, AKAP6, CA5BP1, CNTN1, CTNNA2, SMARCA2, CLASP2, DDX43, BAD, PAK6, ZNF510, PNMA2,
LRRC1, SPP1, SMAD6, SENP5, CAPN11, LSG1, FOXD2, HLA-DMA, CUL9, SRRT, NEBL, DDB1, IGSF3, PRC1, CAPN15, C1S, ZBTB48, TMEM8B, LYRM1, ATP2B4, USP32, NPHP4, FANCI, GSTT2, KDELR3,
TBC1D10B, MED14, CYP2C19, CTC1, DONSON, SLC7A6, ACVR2A, ASCC3, ANO1, DHODH, ATXN7, TCP11, HADH, TBC1D19, VPS13B, PGBD5, SNRPE, VPS37C, PFKFB2, HTR7P1, RNF220, LBX1, GART, CDK8, ERLIN2,
TMEM242, SLC39A9, GABRA3, PITPNB, CACNA1G, DHX29, GTF2F2, RNF126P1, EMID1, CD320, PAN2, SMC1A, ZNF706, AHCYL2, TSFM, CNOT9, LRRC41, KMT5B, TBC1D13, GRIN2D, YBX3, CEBPA, LINC00588, PPP2R3A, TOR1AIP1,
DMTN, SSR1, DENND4B, NDRG4, S100PBP, LARS2, PIP5K1A, TAF6L, CAMKK2, SEC31B, INPP4A, SRSF2, ODAM, JAM3, CEP76, UCN, MAN1A2, SCAND2P, TGIF2, LOC100128640, ELL, KRTAP4-7, ELP1, SPATA2, CTNS,
CDH20, REV1, ZHX3, JAK3, EP400, KIF13A, CCDC134, MAP3K6, TJP1, GNA12, STAP2, SERP1, PSG2, CRYGC, LOC157562, SLC1A5, CCDC9, CYP26B1, NR2C2, DICER1, PLCB2, TBX4, ZNF41, WDR41, MORC3,
SCN9A, CYP2C9, SUPT7L, RABIF, FGF17, MCM3, LHX5, NCOA4, MMS19, APPL1, MYL11, SLC17A2, RFC5, TUBG2, WDR77, PIGC, APIP, ACRV1, AP5M1, HOXB13, SLC18A1, NAA80, ZNF8, RNF7, RIF1,
FOXRED2, SLC9A8, LIG4, BFSP2, PYGM, LRCH1, IGHG1, RSU1, PPP1R2C, STAM2, TIMELESS, ANKS1B, TDRKH, ASTN1, MXD3, JMJD7, DCAF1, RAD17, HIP1R, ANGPTL7, SOSTDC1, RANBP10, LANCL2, SOD3, MBP,
AACS, BNIP1, OTOF, TULP1, COL18A1, PISD, UBQLN3, BCAP29, ENTPD2, MYLK, GPR107, CCDC86, TLL1, TRAF2, GMCL1, GJB3, PRUNE1, PRSS23, TRAPPC14, SLC25A31, KBTBD4, CADPS, KRT37, C16orf95, PPP2R5E

Gene set: GPR113 knockdown 96h PC3
